ethionamide
Homo sapiens, Harmonizome dataset LINCS L1000 CMAP Chemical Perturbation Consensus Signatures

A thiocarboxamide that is pyridine-4-carbothioamide substituted by an ethyl group at position 2. (Chemical Entities of Biological Interest Ontology, CHEBI_4885)

Set type: small molecule perturbation
Association: gene-small molecule associations by differential expression of gene following small molecule perturbation
Measurement: gene expression by L1000 assay

Increased expression (1):
- CORO1A (coronin 1A)

Decreased expression (2):
NFATC3, TIMP2
